Organism: Homo sapiens
Source: Harmonizome dataset LINCS L1000 CMAP Signatures of Differentially Expressed Genes for Small Molecules
Set type: small molecule perturbation
Association: gene-small molecule associations by differential expression of gene following small molecule perturbation
Measurement: gene expression by L1000 assay

Increased expression (98):
1060P11.3 ACACB ACSF2 ACTG2 ADD3 ADH1C AGR2 ALDH6A1 AMT BASP1 BDH2 BST2 CBLB CCN3 CCNG2 CCPG1 CEACAM6 CEBPA CITED2 CP CTSS CYBB DAPK1 DDX17 DNAJB2
ENPP1 ERBB2 FAM13A FCGBP FOXO4 FUCA1 GOLPH3L GPNMB GRN GSDMB HLA-B HLA-E HLA-F HLA-G HMGCL IDH1 IFI44 IFI44L IFI6 IFITM1 ISG15 ITM2B KLF4 KLF5 LITAF
LY75 MAGED2 MAN1C1 MAOA MARCHF8 MCCC1 MECOM MFAP5 MINDY1 MLLT3 NLGN4X NMRK1 NUPR1 OLFM4 PBLD PDCD4 PDZK1IP1 PHGDH PIK3R1 PLAAT4 PSMB8 PSMB9 QPRT RARRES1 RBKS
REG1A RETREG1 SELENBP1 SGK1 SLC1A4 SLC26A2 SLC3A1 SLC44A4 SLC4A4 SOX4 SULT1A1 TNFSF10 TNS1 TSC22D3 TSPAN13 TSPAN31 TSPAN8 TUBA1A UCP2 VIM WDTC1 YPEL5 ZMYND8

Decreased expression (57):
GAL, TEX10, LOXL1, EMP1, PRMT5, ALDH1A3, ADRM1, FOSL1, PAX5, DSP, RPS4Y1, NME1, CAV1, CHORDC1, TNFRSF21, NOLC1, NOP16, PHLDA2, COL5A2, SERPINE2, EGR3, GINS2, UBE2S, PRMT1, INPP1,
PUF60, KLF10, BOP1, SCGB1D2, MYC, SHC1, DNM1L, CALML5, SLC12A2, SRM, SCGB2A2, CEMIP, YTHDF1, AREG, DUSP6, RBP1, AUTS2, ADAM9, STIP1, SCD, ITGB1BP1, CTNNAL1, SLC35F2, PHLDA1, BCAT1,
NPTX2, EIF1AX, GPM6B, C1QBP, TUBB2A, DDX10, ODC1

Set: BRD-K93123848_RAF 265_HT29_24_h_10_um
